# CPC013 VCAP 24H-BRD-K22096725-10.0

Organism: Homo sapiens
Source: Enrichr library LINCS L1000 Chem Pert
Set type: genes differentially expressed after treatment with a drug or compound
Resource: https://clue.io/

Up-regulated or higher (43):
- ABCA5 (ATP binding cassette subfamily A member 5)
- ABCA6 (ATP binding cassette subfamily A member 6)
- ADCY2 (adenylate cyclase 2)
- ADGRB3 (adhesion G protein-coupled receptor B3)
- AKT1 (AKT serine/threonine kinase 1)
- ARID5B (AT-rich interaction domain 5B)
- ART3 (ADP-ribosyltransferase 3 (inactive))
- ASGR2 (asialoglycoprotein receptor 2)
- ATAT1 (alpha tubulin acetyltransferase 1)
- ATP2A3 (ATPase sarcoplasmic/endoplasmic reticulum Ca2+ transporting 3)
- BABAM2 (BRISC and BRCA1 A complex member 2)
- BBX (BBX high mobility group box domain containing)
- BLK (BLK proto-oncogene, Src family tyrosine kinase)
- BNC2 (basonuclin zinc finger protein 2)
- BTC (betacellulin)
- BUB1 (BUB1 mitotic checkpoint serine/threonine kinase)
- CACNA1E (calcium voltage-gated channel subunit alpha1 E)
- CCL5 (C-C motif chemokine ligand 5)
- CDK1 (cyclin dependent kinase 1)
- CDKN2A (cyclin dependent kinase inhibitor 2A)
- CDKN2D (cyclin dependent kinase inhibitor 2D)
- CSNK1G1 (casein kinase 1 gamma 1)
- DAG1 (dystroglycan 1)
- DLK2 (delta like non-canonical Notch ligand 2)
- DNAH3 (dynein axonemal heavy chain 3)
- DPY19L2P2 (DPY19L2 pseudogene 2)
- DTNB (dystrobrevin beta)
- DUSP7 (dual specificity phosphatase 7)
- ETHE1 (ETHE1 persulfide dioxygenase)
- EVA1B (eva-1 homolog B)
- FEV (FEV transcription factor, ETS family member)
- FZD7 (frizzled class receptor 7)
- GPATCH8 (G-patch domain containing 8)
- INPP4B (inositol polyphosphate-4-phosphatase type II B)
- KAZALD1 (Kazal type serine peptidase inhibitor domain 1)
- LINC00588 (long independently transcribed non-coding RNA 588)
- NRIP1 (nuclear receptor interacting protein 1)
- PSMC6 (proteasome 26S subunit, ATPase 6)
- RFX5 (regulatory factor X5)
- SCP2 (sterol carrier protein 2)
- TP53 (tumor protein p53)
- ZNF451 (zinc finger protein 451)
- ZNF862 (zinc finger protein 862)

Down-regulated or lower (77):
- CLOCK (clock circadian regulator)
- NPHS1 (NPHS1 adhesion molecule, nephrin)
- TAX1BP1 (Tax1 binding protein 1)
- RFPL2 (ret finger protein like 2)
- SLC3A2 (solute carrier family 3 member 2)
- XK (X-linked Kx blood group antigen, Kell and VPS13A binding protein)
- NPM1 (nucleophosmin 1)
- RREB1 (ras responsive element binding protein 1)
- DOCK6 (dedicator of cytokinesis 6)
- RPA1 (replication protein A1)
- PLP1 (proteolipid protein 1)
- NOX4 (NADPH oxidase 4)
- SSTR3 (somatostatin receptor 3)
- SLC29A1 (solute carrier family 29 member 1 (Augustine blood group))
- IFNW1 (interferon omega 1)
- HTR5A (5-hydroxytryptamine receptor 5A)
- RFC2 (replication factor C subunit 2)
- CLCNKB (chloride voltage-gated channel Kb)
- NUDT21 (nudix hydrolase 21)
- SPPL2B (signal peptide peptidase like 2B)
- HMBS (hydroxymethylbilane synthase)
- ITGA5 (integrin subunit alpha 5)
- ASAP2 (ArfGAP with SH3 domain, ankyrin repeat and PH domain 2)
- TBX10 (T-box transcription factor 10)
- PRKCI (protein kinase C iota)
- TGFBR2 (transforming growth factor beta receptor 2)
- BNIP3 (BCL2 interacting protein 3)
- ITGA6 (integrin subunit alpha 6)
- IQGAP1 (IQ motif containing GTPase activating protein 1)
- PRX (periaxin)
- PLXNA1 (plexin A1)
- SRPK3 (SRSF protein kinase 3)
- DTX2 (deltex E3 ubiquitin ligase 2)
- REEP4 (receptor accessory protein 4)
- RIMS2 (regulating synaptic membrane exocytosis 2)
- SMC3 (structural maintenance of chromosomes 3)
- SERPINB13 (serpin family B member 13)
- ISL1 (ISL LIM homeobox 1)
- VEGFA (vascular endothelial growth factor A)
- IMPDH1 (inosine monophosphate dehydrogenase 1)
- PPP1R14B (protein phosphatase 1 regulatory inhibitor subunit 14B)
- SIRT3 (sirtuin 3)
- BATF (basic leucine zipper ATF-like transcription factor)
- PPP2R3B (protein phosphatase 2 regulatory subunit B''beta)
- RNASEH2A (ribonuclease H2 subunit A)
- SYT11 (synaptotagmin 11)
- EDA2R (ectodysplasin A2 receptor)
- DSG2 (desmoglein 2)
- CASP1 (caspase 1)
- CTAG2 (cancer/testis antigen 2)
- KRT16 (keratin 16)
- TAF4 (TATA-box binding protein associated factor 4)
- CTTN (cortactin)
- LAMB4 (laminin subunit beta 4)
- PLXDC1 (plexin domain containing 1)
- SLC26A1 (solute carrier family 26 member 1)
- DIMT1 (DIM1 rRNA methyltransferase and ribosome maturation factor)
- NPEPL1 (aminopeptidase like 1)
- ATP2B1 (ATPase plasma membrane Ca2+ transporting 1)
- HTR2C (5-hydroxytryptamine receptor 2C)
- PPP4C (protein phosphatase 4 catalytic subunit)
- NCKAP1 (NCK associated protein 1)
- AMOT (angiomotin)
- MEAK7 (MTOR associated protein MEAK7)
- ADK (adenosine kinase)
- PRDM5 (PR/SET domain 5)
- ATP2C1 (ATPase secretory pathway Ca2+ transporting 1)
- NPAS2 (neuronal PAS domain protein 2)
- TMT1A (thiol methyltransferase 1A)
- RGS5 (regulator of G protein signaling 5)
- RPL18 (ribosomal protein L18)
- IFT81 (intraflagellar transport 81)
- SQLE (squalene epoxidase)
- PLSCR2 (phospholipid scramblase 2)
- EP400 (E1A binding protein p400)
- CALU (calumenin)
- ZNF492 (zinc finger protein 492)
